orciprenaline-2845
Homo sapiens, Enrichr library Old CMAP

Set type: genes differentially expressed after treatment with a drug or compound
Resource: http://www.broadinstitute.org/cmap/

Up-regulated or higher (100):
A4GALT, ACTG2, ADGRG1, AGMAT, AKAP8L, ALDH4A1, ALDOB, ALOX5, AP2A2, APC, ARHGEF12, ARTN, B9D1, BAIAP2, BCL6, C22orf46P, CCDC68, CD79B, CD82, CDC42, CREBZF, DHX34, DICER1, EIF1, ERCC2,
FCN2, FGFR1, FLOT1, FURIN, GNAS, GPM6B, GRK5, HAO2, HERC3, HEXA-AS1, HIGD2A, HOXC10, ID4, IL27RA, IRF5, JAG1, KCNAB2, KCNG1, KCNH2, KDM6B, KLHL22, KRT6B, LAX1, LMAN1, MAP3K9,
MDM2, MLLT10, MOCS1, MPP3, MYL4, N4BP1, NDRG2, NF1, PALM, PAOX, PCDH9, PER1, PEX26, PFKFB2, PIGQ, PIP5K1A, PPFIA3, PPIL2, RAB6B, RARA, RHBDD3, RPS11, SFI1, SIGLEC7, SIVA1,
SLC25A16, SLC25A30, SLC9A5, SLPI, SMAD3, TMEM259, TNFAIP3, TRAK1, TSNAXIP1, TTLL5, TUBA3C, UBQLN4, UPF3A, VAMP2, VDR, WAPL, WFDC2, WSB1, ZER1, ZFP36L2, ZKSCAN5, ZNF442, ZNF444, ZNF76, ZNF862

Down-regulated or lower (100):
- GTF3C5 (general transcription factor IIIC subunit 5)
- SLC47A1 (solute carrier family 47 member 1)
- CHST7 (carbohydrate sulfotransferase 7)
- ZNF204P (zinc finger protein 204, pseudogene)
- LOC390998
- OLFML2A (olfactomedin like 2A)
- ACAD10 (acyl-CoA dehydrogenase family member 10)
- FKBP14 (FKBP prolyl isomerase 14)
- H2AC14 (H2A clustered histone 14)
- IREB2 (iron responsive element binding protein 2)
- MGC12488
- INF2 (inverted formin 2)
- ZNF639 (zinc finger protein 639)
- IRAK4 (interleukin 1 receptor associated kinase 4)
- SLC67A1-AS (SLC67A1 antisense RNA)
- BMP4 (bone morphogenetic protein 4)
- DDX31 (DEAD-box helicase 31)
- ERCC4 (ERCC excision repair 4, endonuclease catalytic subunit)
- SND1-IT1 (SND1 intronic transcript 1)
- ARC (activity regulated cytoskeleton associated protein)
- SERPINA5 (serpin family A member 5)
- NRGN (neurogranin)
- METTL25B (methyltransferase like 25B)
- SYCP2 (synaptonemal complex protein 2)
- PLIN3 (perilipin 3)
- MYH9 (myosin heavy chain 9)
- STAG3L4 (STAG3 cohesin complex component like 4 (pseudogene))
- FCHSD2 (FCH and double SH3 domains 2)
- LIG4 (DNA ligase 4)
- SLC2A6 (solute carrier family 2 member 6)
- SYTL2 (synaptotagmin like 2)
- RAD54L2 (RAD54 like 2)
- CORT (cortistatin)
- MB (myoglobin)
- ANXA2P3 (annexin A2 pseudogene 3)
- NBEAL2 (neurobeachin like 2)
- RTL10 (retrotransposon Gag like 10)
- DDX54 (DEAD-box helicase 54)
- ZNF665 (zinc finger protein 665)
- CYP20A1 (cytochrome P450 family 20 subfamily A member 1)
- SRPX (sushi repeat containing protein X-linked)
- CEP97 (centrosomal protein 97)
- DENND2B (DENN domain containing 2B)
- DAPP1 (dual adaptor of phosphotyrosine and 3-phosphoinositides 1)
- LZTS3 (leucine zipper tumor suppressor family member 3)
- NLRX1 (NLR family member X1)
- TTLL1 (TTL family tubulin polyglutamylase complex subunit L1)
- ELP3 (elongator acetyltransferase complex subunit 3)
- TMC7 (transmembrane channel like 7)
- MAP4K2 (mitogen-activated protein kinase kinase kinase kinase 2)
- CLCF1 (cardiotrophin like cytokine factor 1)
- ZNF365 (zinc finger protein 365)
- GASK1B (golgi associated kinase 1B)
- VGF (VGF nerve growth factor inducible)
- CASZ1 (castor zinc finger 1)
- RAB36 (RAB36, member RAS oncogene family)
- OR7E47P (olfactory receptor family 7 subfamily E member 47 pseudogene)
- CDK3 (cyclin dependent kinase 3)
- SNHG3 (small nucleolar RNA host gene 3)
- VASH2 (vasohibin 2)
- DUSP2 (dual specificity phosphatase 2)
- POLL (DNA polymerase lambda)
- DMTN (dematin actin binding protein)
- ANKRD36 (ankyrin repeat domain 36)
- TRPV1 (transient receptor potential cation channel subfamily V member 1)
- LRP5L (LDL receptor related protein 5 like (pseudogene))
- ZNF571 (zinc finger protein 571)
- MBTD1 (mbt domain containing 1)
- LOC202181
- MOCS3 (molybdenum cofactor synthesis 3)
- PIGN (phosphatidylinositol glycan anchor biosynthesis class N)
- TRAIP (TRAF interacting protein)
- DNAJC24 (DnaJ heat shock protein family (Hsp40) member C24)
- SMPD2 (sphingomyelin phosphodiesterase 2)
- ZBTB22 (zinc finger and BTB domain containing 22)
- STARD3 (StAR related lipid transfer domain containing 3)
- USP18 (ubiquitin specific peptidase 18)
- ARHGEF17 (Rho guanine nucleotide exchange factor 17)
- PKD2 (polycystin 2, transient receptor potential cation channel)
- DUSP13B (dual specificity phosphatase 13B)
- CLGN (calmegin)
- SLC44A1 (solute carrier family 44 member 1)
- C1orf159 (chromosome 1 open reading frame 159)
- SLC8B1 (solute carrier family 8 member B1)
- TNK1 (tyrosine kinase non receptor 1)
- PRSS22 (serine protease 22)
- INPP5E (inositol polyphosphate-5-phosphatase E)
- XRCC2 (X-ray repair cross complementing 2)
- MXD3 (MAX dimerization protein 3)
- PER3 (period circadian regulator 3)
- ZNF219 (zinc finger protein 219)
- KLK5 (kallikrein related peptidase 5)
- ZSCAN2 (zinc finger and SCAN domain containing 2)
- GNAZ (G protein subunit alpha z)
- XYLT2 (xylosyltransferase 2)
- BGLAP (bone gamma-carboxyglutamate protein)
- BBOF1 (basal body orientation factor 1)
- ECHDC1 (ethylmalonyl-CoA decarboxylase 1)
- NDUFAF7 (NADH:ubiquinone oxidoreductase complex assembly factor 7)
- CA5BP1 (carbonic anhydrase 5B pseudogene 1)
